Organism: Mus musculus
Source: Enrichr library RNAseq Automatic GEO Signatures Mouse
Set type: genes differentially expressed between conditions of a GEO RNA-seq study

Up-regulated or higher (250):
Niban2, Spatc1, Sgms1, Gspt2, Ugt1a7c, Rnd3, Sestd1, Pi4k2a, Fn1, Pid1, Bmx, Ube2e3, Pbx1, Sfxn5, Zswim6, Lgals3, Naaa, Plagl1, Capn2, Tceal8, Rgs3, Tdrd7, Ctss, Anxa5, S100a4,
Zcchc24, Clec4a3, Pira2, Trim26, L1cam, Tubb2a, A530064D06RIK, Tgfbi, Prss34, Mpp7, Basp1, Capg, Ifi202b, Spring1, Pea15a, Msantd3, Il13ra1, Atrnl1, Tmem156, Arrdc4, C9orf72, Dse, Rbbp9, 5031439G07Rik, Arhgef26,
Cyp27a1, Bcl11a, Ctsc, Inppl1, Asns, Lpcat2, Grk5, Plek, Eif4e3, F5, Gab1, Dmxl2, Rnf144a, Themis2, Il6st, Eci1, Atg4c, Stag3, Samhd1, Ppfia4, Tiam2, Spata6, Clec4a1, Nrg1, Shisa5,
Gm15931, Amer2, Itgb7, Irf8, Tlr13, Rnf13, Aqp9, Gng2, P2ry6, Map4k4, Slfn1, Csf1r, Lgmn, Camk1, Cdc42bpb, Ly86, Ext1, Kifc3, Slc11a1, Smpdl3a, Stx3, Dhrs9, Arfip1, Bend4, Mmp9,
Pkd2, Vsig10, Golm1, Lmo1, Ids, Simc1, Iftap, Fam234b, Ifnlr1, Epb41l2, Sh3glb1, Kif1c, Hnmt, Tfe3, Afdn, Ctsh, Pira13, Mapk7, Il17ra, Ankrd33b, Gm2a, Cd86, Atp8b2, H2bc24, Dusp3,
Wwc2, Scpep1, Steap4, Ago4, C1galt1c1, Mfsd6, Ccl6, Pla2g7, Cd55, Sirpb1a, Plekha1, Arg2, St8sia4, Ldlr, Myef2, Ssh1, Ahnak, Plcb1, AI607873, Gcnt2, Fyb1, Btg2, Klf6, Tbc1d14, Adam19,
Stk40, Amotl2, Mpeg1, Msr1, Gch1, Fer, Myadm, Wdfy3, Tpm4, Rnf149, Pja1, Glul, Klf4, Ctbp2, Svip, Milr1, Gatm, Arhgef10l, St3gal5, Colec12, Alcam, Got1, Fosl2, Chi3l1, Itsn1,
Plbd1, Map4k3, Trim30a, Pimreg, Atp11a, Itpripl2, Cd9, IL1F9, Mmp25, Fam219a, Slc15a3, Sirpb1c, Ms4a6c, 6430548M08Rik, Txndc5, Irf5, Vopp1, Cbx6, Mcub, Clec4d, Tlr2, Cd300ld, Cd302, Galnt9, F13a1,
Gpr35, Ggh, Smap2, Tpd52, Cd68, App, Ica1, Lilra6, Tuba1a, Selenow, Rara, Tmem109, Fcrl1, Itprid2, Ap1s2, Ccr2, Ms4a6b, Slc2a6, Pld4, Cd244a, Fry, 9830107B12RIK, Ccl9, Emb, Arhgap24,
Ctnnbip1, Ms4a4c, Rin2, Rassf4, Il10ra, Trp53inp2, Grk3, Olfm1, Mmp8, Gpr137b, B4galt6, Il1rn, Nlrp3, Tifab, Bst1, Tmem243, Ppm1k, Marchf1, Sesn2, Tspan13, Zc3h12d, Tiparp, Sipa1l2, Emilin2, Plxnb2

Down-regulated or lower (250):
3110070M22Rik, A930003A15Rik, Abcb9, Abhd4, Acox2, Adcy1, Akr1c12, Angptl8, Ankrd24, Ankrd63, Apobec3, Arhgap40, Aspa, Atg9b, Atp1b1, Atp8b5, Atp9a, B4galnt1, B4galt4, BC100530, BC117090, Bmal2, C1qtnf6, Ca4, Cables1,
Cacna2d2, Camk2b, Ccdc149, Ccdc162, Ccdc57, Cd160, Cd3e, Cd3g, Cd63, Cdc7, Cdk6, Cdkn2a, Cdt1, Celsr1, Ces1d, Cfap74, Chchd10, Cimap1b, Cimap2, Ckm, Clec11a, Clec4b2, Cngb1, Cnmd, Cntnap1,
Cox6b2, Cpsf1, Cst7, Csta1, Csta3, Cstdc4, Ctsg, Cxxc5, Dclk2, Desi1, Dipk1b, Dsg2, Dtwd1, Dtymk, Dync2i1, Edaradd, Elane, Emilin1, Erln, Espnl, Exoc3l, F7, Faah, Fam216a, Fcnb,
Fkbp11, Flt3, Foxp4, Galk1, Gc, Gfi1, Gga2, Glod5, Glrp1, Glt1d1, GM42419, Gm7972, Gmpr, Gpr179, Grap, Grb7, Gstm1, Gstt2, Gtsf1, H2-Q7, H2-T27, H60c, Hgfac, Hif3a, Hmga2,
Hnf1b, Hoxb5, Ift27, Igfals, Igkv10-96, Igkv8-21, Il12a, Il21r, Impdh1, Inpp5j, Iqcg, Kif17, Klrb1b, Lalba, Lat, Lax1, Lcn4, Letmd1, Lmna, Lmo2, Lonp1, Lrp12, Ly6a2, M1ap, Magea13,
Map7, Metrn, Mfng, Micall2, Mid1, Mmgt2, Mogat2, Mpo, Ms4a3, Msl3l2, Mst1, Mag, Muc13, Myo15b, Ndrg2, Nebl, Nkg7, Nlrc5, Nme6, Myc, Nova1, Nrg4, Oosp1, Pcbd1, Pcsk9,
Pde4a, Pdzd2, Pecr, Per2, Per3, Perp, Pidd1, Pkp4, Pla2g12a, Pla2g5, Plch1, Plekhg5, Pmm1, Podnl1, Pold1, Pole, Poli, Prim1, Prodh, Prr36, Prss57, Prtn3, Psmc3ip, Ptch2, Ptgds,
Ptpn3, Ptprn, Ptpru, Rab3gap1, Raet1d, Raet1e, Rai14, Ramp1, Rapgef3, Rapsn, Rassf6, Recql4, Rfc3, Rgcc, Rhoj, RP24-160I20.1, Rps12-ps3, Rtkn, Sack1a, Scn2b, Sema3d, Sh2d2a, Shb, Shmt1, Shmt2,
Six1, Six5, Slc17a3, Slc26a8, Slc43a3, Slco4a1, Smim5, Spmip4, Spout1, Spry1, Stap2, Stc2, Stfa2, Stfa2l1, Stfa3, Stox1, Syngr1, Tanc1, Tas1r1, Tcp11x2, Tfr2, Tgfbr3, Thy1, Timeless, Tma16,
Tmc7, Tmem119, Tmem53, Tmem54, Tnfrsf26, Trim45, Trp53i11, Tshr, Tshz2, Tspan32, Tspoap1, Ttc21a, Ttc39a, Ulbp3, Unc13a, Usp20, Vat1, Wdr54, Xlr4a, Xlr4c, Xlr4e-ps, Xndc1, Xrcc6, Zfp219, Zgrf1

Gene list: Normal Myeloid Induced Cntrl-Fgfr1 GSE48048 1
Study: GSE48048
